Set: CPC006 RMGI 6H-niclosamide-10.0
Species: Homo sapiens
Database: Enrichr library LINCS L1000 Chem Pert
Set type: genes differentially expressed after treatment with a drug or compound
Resource: https://clue.io/

Up-regulated or higher (113):
AAK1, ABCA5, ADAMTS7, ADCYAP1, ADH5, AGO2, AGPAT5, AKAP13, AKR1B1, AMDHD2, ANP32A, ANXA2P2, APOBEC3A, APOE, AQP1, ARIH1, ASB4, ASXL2, ATP1A1, ATP6V0E1, ATRX, BATF, BCKDK, BCL10, BHLHE40,
BNIP3, C1orf35, C5, CA14, CACFD1, CAPZA2, CASP6, CAV2, CBFA2T2, CCHCR1, CCKBR, CCL18, CCL25, CCR9, CENPS, CEP72, CHRDL1, CLDN7, CLEC4A, CNOT8, COCH, COLEC12, CROCC, DERA, DHRS12,
DNAI2, DNASE1L1, DNTTIP2, DPF2, DPM2, DPT, DSG2, DTL, EHD2, EIF4B, EMC7, EN1, ESR1, FAM184A, FBLN2, FRZB, FZD3, GAPVD1, GNB5, GOLGA2, GUCY1B1, GUF1, HDC, HEBP1, HEMK1,
HLA-DOA, HLF, HLTF, HUS1, IDH2, IFI44L, IL17RC, ITPR1, JPT2, KIF2C, LAMB1, LRPAP1, MVB12B, NAXD, NOTCH1, NUDT21, NXT1, PAGR1, PATJ, PHKB, PPP1R14B, PRKAG2, PRKAR1A, PRNP, PTPN2,
RARB, RRN3, SORBS3, STX1A, SZRD1, TACC2, TCF3, TMEM106C, TMEM132A, TRIM13, XPNPEP2, ZBTB35, ZNF287

Down-regulated or lower (42):
- FLAD1 (flavin adenine dinucleotide synthetase 1)
- CD164 (CD164 molecule)
- ATP6V0E1 (ATPase H+ transporting V0 subunit e1)
- LHX1 (LIM homeobox 1)
- ABCF2 (ATP binding cassette subfamily F member 2)
- BIRC3 (baculoviral IAP repeat containing 3)
- FPGS (folylpolyglutamate synthase)
- SHTN1 (shootin 1)
- HHLA1 (HHLA1 neighbor of OC90)
- INPP5B (inositol polyphosphate-5-phosphatase B)
- CDC25B (cell division cycle 25B)
- LILRB3 (leukocyte immunoglobulin like receptor B3)
- CDC27 (cell division cycle 27)
- RASGRP3 (RAS guanyl releasing protein 3)
- CYP3A43 (cytochrome P450 family 3 subfamily A member 43)
- ADARB1 (adenosine deaminase RNA specific B1)
- NQO2 (N-ribosyldihydronicotinamide:quinone dehydrogenase 2)
- HMBS (hydroxymethylbilane synthase)
- ACLY (ATP citrate lyase)
- CD93 (CD93 molecule)
- NR4A3 (nuclear receptor subfamily 4 group A member 3)
- NBR1 (NBR1 autophagy cargo receptor)
- KATNA1 (katanin catalytic subunit A1)
- MAP2K2 (mitogen-activated protein kinase kinase 2)
- APOA1 (apolipoprotein A1)
- USP22 (ubiquitin specific peptidase 22)
- DR1 (down-regulator of transcription 1)
- ADRB2 (adrenoceptor beta 2)
- GATA3 (GATA binding protein 3)
- RRP1B (ribosomal RNA processing 1B)
- IMPG1 (interphotoreceptor matrix proteoglycan 1)
- ZCCHC24 (zinc finger CCHC-type containing 24)
- MTMR7 (myotubularin related protein 7)
- NCR3 (natural cytotoxicity triggering receptor 3)
- EVA1B (eva-1 homolog B)
- FGFR3 (fibroblast growth factor receptor 3)
- PRR16 (proline rich 16)
- PMEPA1 (prostate transmembrane protein, androgen induced 1)
- IGFBP1 (insulin like growth factor binding protein 1)
- HEATR1 (HEAT repeat containing 1)
- MEIS3P1 (Meis homeobox 3 pseudogene 1)
- TNFRSF25 (TNF receptor superfamily member 25)
